Organism: Homo sapiens
Source: Harmonizome dataset LINCS L1000 CMAP Signatures of Differentially Expressed Genes for Small Molecules
Set type: small molecule perturbation
Association: gene-small molecule associations by differential expression of gene following small molecule perturbation
Measurement: gene expression by L1000 assay

Increased expression (68):
- 1060P11.3
- ABCC4 (ATP binding cassette subfamily C member 4 (PEL blood group))
- ADRB2 (adrenoceptor beta 2)
- AKR1C1 (aldo-keto reductase family 1 member C1)
- AKR1C2 (aldo-keto reductase family 1 member C2)
- ARG2 (arginase 2)
- BBLN (bublin coiled coil protein)
- BLNK (B cell linker)
- BTG2 (BTG anti-proliferation factor 2)
- C14orf132 (chromosome 14 open reading frame 132)
- C7 (complement C7)
- CCDC85B (coiled-coil domain containing 85B)
- CDKN1A (cyclin dependent kinase inhibitor 1A)
- COL2A1 (collagen type II alpha 1 chain)
- CRP (C-reactive protein)
- CXADR (CXADR cell adhesion molecule)
- DKK3 (dickkopf Wnt signaling pathway inhibitor 3)
- EEF1A2 (eukaryotic translation elongation factor 1 alpha 2)
- EGR1 (early growth response 1)
- FBXO21 (F-box protein 21)
- FHOD3 (formin homology 2 domain containing 3)
- FLRT2 (fibronectin leucine rich transmembrane protein 2)
- GNAI1 (G protein subunit alpha i1)
- GOLM1 (golgi membrane protein 1)
- GPX2 (glutathione peroxidase 2)
- GRB7 (growth factor receptor bound protein 7)
- H1-2 (H1.2 linker histone, cluster member)
- H2AC6 (H2A clustered histone 6)
- H2BC5 (H2B clustered histone 5)
- HMOX1 (heme oxygenase 1)
- ID1 (inhibitor of DNA binding 1)
- IFI6 (interferon alpha inducible protein 6)
- IL13RA2 (interleukin 13 receptor subunit alpha 2)
- ISYNA1 (inositol-3-phosphate synthase 1)
- ITGA6 (integrin subunit alpha 6)
- ITPR3 (inositol 1,4,5-trisphosphate receptor type 3)
- ITPRID2 (ITPR interacting domain containing 2)
- LPAR6 (lysophosphatidic acid receptor 6)
- LYVE1 (lymphatic vessel endothelial hyaluronan receptor 1)
- MAF (MAF bZIP transcription factor)
- MAN1C1 (mannosidase alpha class 1C member 1)
- MAOA (monoamine oxidase A)
- MOXD1 (monooxygenase DBH like 1)
- MYO6 (myosin VI)
- NGRN (neugrin, neurite outgrowth associated)
- NR2F2 (nuclear receptor subfamily 2 group F member 2)
- ORM1 (orosomucoid 1)
- PAPSS2 (3'-phosphoadenosine 5'-phosphosulfate synthase 2)
- PCDH9 (protocadherin 9)
- PCOLCE2 (procollagen C-endopeptidase enhancer 2)
- PLIN2 (perilipin 2)
- PLS1 (plastin 1)
- PPP1R13B (protein phosphatase 1 regulatory subunit 13B)
- PRKAR2B (protein kinase cAMP-dependent type II regulatory subunit beta)
- PYCARD (PYD and CARD domain containing)
- RAB4A (RAB4A, member RAS oncogene family)
- RCBTB2 (RCC1 and BTB domain containing protein 2)
- RETREG1 (reticulophagy regulator 1)
- SELENOP (selenoprotein P)
- SERPINF1 (serpin family F member 1)
- SLIT2 (slit guidance ligand 2)
- SST (somatostatin)
- STAR (steroidogenic acute regulatory protein)
- STXBP2 (syntaxin binding protein 2)
- SYBU (syntabulin)
- UBXN4 (UBX domain protein 4)
- VNN1 (vanin 1)
- ZNF423 (zinc finger protein 423)

Decreased expression (78):
- ACTG2 (actin gamma 2, smooth muscle)
- ACTN1 (actinin alpha 1)
- ALOX5AP (arachidonate 5-lipoxygenase activating protein)
- ANPEP (alanyl aminopeptidase, membrane)
- ANXA1 (annexin A1)
- APOBEC3B (apolipoprotein B mRNA editing enzyme catalytic subunit 3B)
- BASP1 (brain abundant membrane attached signal protein 1)
- BBOX1 (gamma-butyrobetaine hydroxylase 1)
- CALD1 (caldesmon 1)
- CCL2 (C-C motif chemokine ligand 2)
- CEACAM6 (CEA cell adhesion molecule 6)
- CLU (clusterin)
- CNN1 (calponin 1)
- CST7 (cystatin F)
- CXCL12 (C-X-C motif chemokine ligand 12)
- DCK (deoxycytidine kinase)
- DDX10 (DEAD-box helicase 10)
- EDN1 (endothelin 1)
- GABRP (gamma-aminobutyric acid type A receptor subunit pi)
- GBP1 (guanylate binding protein 1)
- GLIPR1 (GLI pathogenesis related 1)
- IFITM1 (interferon induced transmembrane protein 1)
- IFRD2 (interferon related developmental regulator 2)
- IGFBP3 (insulin like growth factor binding protein 3)
- IGHD (immunoglobulin heavy constant delta)
- IGHM (immunoglobulin heavy constant mu)
- IGKC (immunoglobulin kappa constant)
- IGKV1-5 (immunoglobulin kappa variable 1-5)
- IGKV4-1 (immunoglobulin kappa variable 4-1)
- IGL (immunoglobulin lambda locus)
- IGLJ3 (immunoglobulin lambda joining 3)
- IGLV2-23 (immunoglobulin lambda variable 2-23)
- IGLV3-19 (immunoglobulin lambda variable 3-19)
- INHBA (inhibin subunit beta A)
- ITK (IL2 inducible T cell kinase)
- JADE2 (jade family PHD finger 2)
- KLF6 (KLF transcription factor 6)
- KRT14 (keratin 14)
- KRT15 (keratin 15)
- KRT17 (keratin 17)
- KRT5 (keratin 5)
- KRT6B (keratin 6B)
- KRT7 (keratin 7)
- KRT81 (keratin 81)
- MAP7 (microtubule associated protein 7)
- MCTP1 (multiple C2 and transmembrane domain containing 1)
- MGAM (maltase-glucoamylase)
- MICAL2 (microtubule associated monooxygenase, calponin and LIM domain containing 2)
- MLPH (melanophilin)
- MUC1 (mucin 1, cell surface associated)
- MUC16 (mucin 16, cell surface associated)
- MYOF (myoferlin)
- NNMT (nicotinamide N-methyltransferase)
- OLR1 (oxidized low density lipoprotein receptor 1)
- OXTR (oxytocin receptor)
- PHLDA1 (pleckstrin homology like domain family A member 1)
- PLAT (plasminogen activator, tissue type)
- PLAUR (plasminogen activator, urokinase receptor)
- RCAN1 (regulator of calcineurin 1)
- RFC2 (replication factor C subunit 2)
- S100A11 (S100 calcium binding protein A11)
- S100P (S100 calcium binding protein P)
- SDC1 (syndecan 1)
- SFN (stratifin)
- SLC7A11 (solute carrier family 7 member 11)
- SLPI (secretory leukocyte peptidase inhibitor)
- SPP1 (secreted phosphoprotein 1)
- SRC (SRC proto-oncogene, non-receptor tyrosine kinase)
- TACSTD2 (tumor associated calcium signal transducer 2)
- TARP (TCR gamma alternate reading frame protein)
- TGM2 (transglutaminase 2)
- TM4SF1 (transmembrane 4 L six family member 1)
- TNFSF4 (TNF superfamily member 4)
- TRD (T cell receptor delta locus)
- TRDV3 (T cell receptor delta variable 3)
- TRIP6 (thyroid hormone receptor interactor 6)
- UBE2C (ubiquitin conjugating enzyme E2 C)
- WNT5A (Wnt family member 5A)

Gene set: BRD-K01436366_XMD-1150_HS578T_24_h_1.11_um
